Organism: Homo sapiens
Source: Enrichr library RNAseq Automatic GEO Signatures Human
Set type: genes differentially expressed between conditions of a GEO RNA-seq study

Up-regulated or higher (250):
DNHD1 CHRNA7 LAMP1 HERC2P9 FLNA FAM227A P3H1 VARS2 SPDYE16 AMOT FAM157A AC009336.19 RSKR CREBZF SULT1A3 LIMA1 STIMATE-MUSTN1 VCAN TMEM175 UBAP1L GOLGA8A IKBKGP1 AC068279.3 IQGAP3 MARCHF1
PILRB VAMP1 ABCB6 WDR27 TMEM265 CENPT PDCD11 WASH6P NOTCH2 CYP27B1 SLC5A3 SYNE2 NPEPL1 AKR7A2P1 GUSB CORO6 CGN RP11-514P8.6 RP11-726G1.1 TBC1D3L ZNF37BP RP4-800G7.2 SPTAN1 CHD6 HSPA5
NBEAL2 TNFRSF13C ZNF767P DBN1 ANLN GLG1 YJEFN3 FAM156A APBB3 MPV17L PIF1 TPTEP1 SUN1 PRSS30P QSOX2 AP1G2 VEGFA RSRP1 SLC25A27 FKBP11 DIDO1 NRBP2 SRRM2 SLC26A10P GNB3
LENG8 CPT1B RRBP1 RAB11FIP1P1 EMC1 COL4A1 CD46 AHNAK AP000769.1 MSH5 NSUN5P2 ATP1A1 TTC13 EBLN2 SLC16A1 CFAP44 ASPM ERVW-1 RPL32P3 SLIT2 CCNL2 TMEM67 ITGA7 ANKZF1 FAM229A
ANKRD19P IL11RA AP000347.2 HYOU1 MST1 NKTR SLC26A6 JMJD7-PLA2G4B PNN SGSH IGF2R PDIA3 CANX B4GALNT2 VCL CCDC57 RGL4 CLK2 ACTN4 PNISR INCENP NCAM1 FREM2 MYSM1 SLC9A5
PLAT SPTBN1 NOMO2 WASH5P FCHSD1 AKAP9 LAMA1 PAQR6 ARL17A RP11-22B23.1 HEMK1 DYNC1H1 SEC31B C1QTNF6 TTLL3 CDK5RAP3 LPIN3 LAMB1 CCDC150 NUP210 PDIA4 PI4KAP2 FBN2 MAN2C1 MPDZ
CTD-2550O8.5 CATSPER2 DST MACF1 TTN RP11-231C14.4 FAM219B PRSS53 RP11-206L10.2 PI4KAP1 PFN1P2 LAMA3 PCED1A NOMO1 STAG3 RP11-159D12.5 SIRT7 RP11-326C3.16 DDX11 HOXD9 CICP14 ARSA LTB4R2 MARCHF6 WLS
GTF2IP20 PGGHG GBA1LP CLCN6 TMEM198B LY6G5B AGAP4 CLUHP3 SLFNL1 CDK11A KCNAB3 UPK3BL1 UTRN ADAM1A TBC1D3B PSAP ZNF692 TAF1C SLC27A3 GLRA2 GABBR1 OGT LTB4R IQGAP1 RP11-22B23.2
RP5-966M1.6 MAPK15 NPR2 HSP90B1 GOLGA8B KHDC4 FKBP10 RBBP6 STPG3 APLP2 TRIM66 ATP2A2 TRIM52 ACADVL ACCS HERC2P2 SACK1A IL18BP COL4A5 SGSM3 NFE2L3 ABCC5 GANAB NSUN5P1 KMT2A
GOLGA2P5 NID1 FLNB LAMB2 DDX17 NEIL1 DCAF8 CCDC14 CHKB HMGCR GSTM3P1 ASIC1 DOK3 EFHC1 HCN3 GGT7 ZNF511-PRAP1 DIAPH1 AP000347.4 AGAP6 CSAD AHSA2P LILRB1 CENATAC NOMO3

Down-regulated or lower (250):
RPS10, PRPS1, COMMD2, VDAC2, RPL7A, LSM3, UBE2V2, LYPLA1, RPS20, MRPS18B, UFC1, MT-CO3, TOMM6, RP11-466H18.1, PTGES3, UBA52, RPL9, MTND2P28, RPL11, RPL8, MOCS2, ATP5PF, ARPC3, TPM3, SUB1,
TSN, CCNG1, RAB7A, PLEKHB2, RSL1D1, MT-ND2, MT-ND4, SEPTIN11, RPL29, HSBP1, MRPL3, RPL23A, PRELID1, YWHAB, RPS3A, TUBA1B, PPP1CA, GSTP1, PRDX6, SUMO1, PRPF4, GPX1, ERI3, EIF5A, ATP5PO,
RPSA, ATP5MK, POLR2K, RAN, EIF3H, JPT1, UQCRFS1, RPS4X, HINT3, EIF4EBP1, RPS2, FTH1, RPS7, TAF9, ALDH1B1, KCTD20, ETF1, ATP5ME, RP11-572P18.1, RPL15, RPL26, RPL38, PSMB2, ATP5PB, RPL23,
RPL28, MDH2, RPLP2, PRDX2, EIF4EBP2, MT-ATP6, TPT1, GLO1, RPL17, RACK1, PPA1, STRAP, SNRPD1, RPL7L1, RPS18, HIGD1A, EEF1A1, MT-ATP8, SYAP1, RPL21, GLTP, GNAS, HMGN2, MIF, MRFAP1,
GPX4, UBE2V1, MT-ND5, MT-ND4L, PPDPF, RPS27A, SUMO2, RPL23AP42, RPL41, PTP4A1, AK4, FOXM1, OAZ1, RFC2, RPS6, TMEM230, RPS24, MTPN, RP11-73M18.2, FHL1, AC243734.1, RBM3, UBE2L3, KIAA1191, PPIF,
VAMP3, MRTO4, RAC1, RAB31, DYNLRB1, RPS16, YBX1, EIF3F, RPS3, RPL27, MTATP6P1, RPS11, RPL37, HPRT1, PPP2R1A, SRM, DSTN, NABP2, ACOT7, RHOA, RPL34, RPL24, CALM2, RPL18A, RPL10A,
MT-CYB, SLC35A4, SF3A1, PFDN1, MT-ND3, ARPC1A, RPL36AL, SNRPG, PPIA, MRPL12, YWHAZ, EIF1, PSMA5, RPL6, SUMO3, DDAH1, ARL2BP, UCP2, UQCR10, SRP9, CYCS, PAK2, RPS14, UQCRB, YWHAE,
MT-CO2, RPL32, COX7B, TPM4, WBP11, CYB5B, PSMF1, CSNK2B, THOC7, MAP1LC3B, MARCKSL1, MT-CO1, GGPS1, ARF1, EEF1B2, RPLP0, RPS17, FKBP1A, COTL1, ACTG1, COA3, RPS12, RPL4, MT-ND1, DHFR,
SLC25A5, PGAM1, VDAC3, TALDO1, NACA, RPS15, ECI2, NRAS, RPL35, DAP, TYMS, NHP2, RPL12, CCNI, RPS15A, CNOT7, ACTB, RPS5, RPL5, RPL13, RPS13, DENR, TCAIM, PFN1, AC004057.1,
UQCRH, RPL35A, RPL7, YWHAH, PLPBP, MT-ND6, PPIL1, CTNNAL1, CFL2, GTF2F1, AKIRIN1, PRDX3, UBB, RPL39, TOMM22, RPL13A, SMS, HSPE1, RPS23, EI24, EIF3I, RPL14, RPL31, LSM12, CAPZA2

Gene set: Atlas Subcellular Localization Apex-Seq GSE116008 1
Study: GSE116008
